Organism: Homo sapiens
Source: Enrichr library LINCS L1000 Chem Pert
Set type: genes differentially expressed after treatment with a drug or compound
Resource: https://clue.io/

Up-regulated or higher (81):
- AASS (aminoadipate-semialdehyde synthase)
- ANK1 (ankyrin 1)
- ARHGAP33 (Rho GTPase activating protein 33)
- ARID5B (AT-rich interaction domain 5B)
- ASMT (acetylserotonin O-methyltransferase)
- ASPN (asporin)
- ATAD2 (ATPase family AAA domain containing 2)
- BBIP1 (BBSome interacting protein 1)
- BCR (BCR activator of RhoGEF and GTPase)
- BET1 (Bet1 golgi vesicular membrane trafficking protein)
- BHLHE40 (basic helix-loop-helix family member e40)
- C11orf71 (chromosome 11 open reading frame 71)
- CCDC59 (coiled-coil domain containing 59)
- CCDC6 (coiled-coil domain containing 6)
- CCDC91 (coiled-coil domain containing 91)
- CCNC (cyclin C)
- CCND2 (cyclin D2)
- CD4 (CD4 molecule)
- CD80 (CD80 molecule)
- CLEC16A (C-type lectin domain containing 16A)
- CLEC7A (C-type lectin domain containing 7A)
- CNOT8 (CCR4-NOT transcription complex subunit 8)
- COL2A1 (collagen type II alpha 1 chain)
- COLQ (collagen like tail subunit of asymmetric acetylcholinesterase)
- CRHR2 (corticotropin releasing hormone receptor 2)
- CTRL (chymotrypsin like)
- CWC25 (CWC25 spliceosome associated protein)
- DNAH6 (dynein axonemal heavy chain 6)
- EDEM2 (ER degradation enhancing alpha-mannosidase like protein 2)
- EI24 (EI24 autophagy associated transmembrane protein)
- EIF5A (eukaryotic translation initiation factor 5A)
- EPS15 (epidermal growth factor receptor pathway substrate 15)
- FOXF1 (forkhead box F1)
- GRM4 (glutamate metabotropic receptor 4)
- HBB (hemoglobin subunit beta)
- HEMK1 (HemK methyltransferase 1, mitochondrial release factors N(5)-glutamine)
- IL17RC (interleukin 17 receptor C)
- IL27RA (interleukin 27 receptor subunit alpha)
- IMPDH1 (inosine monophosphate dehydrogenase 1)
- INHBE (inhibin subunit beta E)
- INPP5D (inositol polyphosphate-5-phosphatase D)
- ITGB5 (integrin subunit beta 5)
- JPT2 (Jupiter microtubule associated homolog 2)
- KRTAP2-4 (keratin associated protein 2-4)
- LAMA2 (laminin subunit alpha 2)
- LRP3 (LDL receptor related protein 3)
- LSM14A (LSM14A mRNA processing body assembly factor)
- MFNG (MFNG O-fucosylpeptide 3-beta-N-acetylglucosaminyltransferase)
- NPR2 (natriuretic peptide receptor 2)
- NPY (neuropeptide Y)
- NRP1 (neuropilin 1)
- OGT (O-linked N-acetylglucosamine (GlcNAc) transferase)
- P4HA2 (prolyl 4-hydroxylase subunit alpha 2)
- PCM1 (pericentriolar material 1)
- PKP3 (plakophilin 3)
- PPFIBP2 (PPFIB scaffold protein 2)
- PPP2R5D (protein phosphatase 2 regulatory subunit B'delta)
- PRCP (prolylcarboxypeptidase)
- PRKCI (protein kinase C iota)
- PWP1 (PWP1 homolog, endonuclein)
- RAD50 (RAD50 double strand break repair protein)
- RASA1 (RAS p21 protein activator 1)
- SEC23A (SEC23 homolog A, COPII component)
- SNHG20 (small nucleolar RNA host gene 20)
- SPAG7 (sperm associated antigen 7)
- TAF1A (TATA-box binding protein associated factor, RNA polymerase I subunit A)
- TAF1D (TATA-box binding protein associated factor, RNA polymerase I subunit D)
- TAOK2 (TAO kinase 2)
- TCOF1 (treacle ribosome biogenesis factor 1)
- TMPRSS3 (transmembrane serine protease 3)
- XBP1 (X-box binding protein 1)
- ZNF839 (zinc finger protein 839)
- ZNF84 (zinc finger protein 84)
- ZNF93 (zinc finger protein 93)
- ZNHIT1 (zinc finger HIT-type containing 1)
- ZNRF4 (zinc and ring finger 4)
- ZP2 (zona pellucida glycoprotein 2)
- ZPBP (zona pellucida binding protein)
- ZRSR2 (zinc finger CCCH-type, RNA binding motif and serine/arginine rich 2)
- ZSCAN12 (zinc finger and SCAN domain containing 12)
- ZYX (zyxin)

Down-regulated or lower (124):
- CHST5 (carbohydrate sulfotransferase 5)
- ADRB2 (adrenoceptor beta 2)
- CR2 (complement C3d receptor 2)
- QTMAN (queuosine-tRNA mannosyltransferase)
- FZD7 (frizzled class receptor 7)
- CRK (CRK proto-oncogene, adaptor protein)
- DOCK2 (dedicator of cytokinesis 2)
- PTK2 (protein tyrosine kinase 2)
- KDM5A (lysine demethylase 5A)
- EP400 (E1A binding protein p400)
- HNRNPL (heterogeneous nuclear ribonucleoprotein L)
- DNAJC7 (DnaJ heat shock protein family (Hsp40) member C7)
- TENT4A (terminal nucleotidyltransferase 4A)
- AGTR2 (angiotensin II receptor type 2)
- NOL3 (nucleolar protein 3)
- ARID5A (AT-rich interaction domain 5A)
- EML3 (EMAP like 3)
- RRP8 (ribosomal RNA processing 8)
- ESRRA (estrogen related receptor alpha)
- HGF (hepatocyte growth factor)
- NOTCH1 (notch receptor 1)
- CBFA2T2 (CBFA2/RUNX1 partner transcriptional co-repressor 2)
- GPATCH8 (G-patch domain containing 8)
- DNPH1 (2'-deoxynucleoside 5'-phosphate N-hydrolase 1)
- DNAJB5 (DnaJ heat shock protein family (Hsp40) member B5)
- ASRGL1 (asparaginase and isoaspartyl peptidase 1)
- BATF (basic leucine zipper ATF-like transcription factor)
- CDC25A (cell division cycle 25A)
- EXOC2 (exocyst complex component 2)
- CALR (calreticulin)
- SPTAN1 (spectrin alpha, non-erythrocytic 1)
- CATSPERZ (catsper channel auxiliary subunit zeta)
- ELP4 (elongator acetyltransferase complex subunit 4)
- GPER1 (G protein-coupled estrogen receptor 1)
- CIB2 (calcium and integrin binding family member 2)
- CENPC (centromere protein C)
- CLTCL1 (clathrin heavy chain like 1)
- CTNNA1 (catenin alpha 1)
- PSME1 (proteasome activator subunit 1)
- ANKRD36BP2 (ankyrin repeat domain 36B pseudogene 2)
- COPB2 (coat protein complex I subunit beta 2)
- NRIP1 (nuclear receptor interacting protein 1)
- CLCA2 (chloride channel accessory 2)
- AMT (aminomethyltransferase)
- ERAL1 (Era like 12S mitochondrial rRNA chaperone 1)
- ATP5PO (ATP synthase peripheral stalk subunit OSCP)
- CDKL3 (cyclin dependent kinase like 3)
- APOE (apolipoprotein E)
- SMNDC1 (survival motor neuron domain containing 1)
- CD2BP2 (CD2 cytoplasmic tail binding protein 2)
- GP2 (glycoprotein 2)
- DDOST (dolichyl-diphosphooligosaccharide--protein glycosyltransferase non-catalytic subunit)
- HAO2 (hydroxyacid oxidase 2)
- ITGB3BP (integrin subunit beta 3 binding protein)
- GLOD4 (glyoxalase domain containing 4)
- CHRNA4 (cholinergic receptor nicotinic alpha 4 subunit)
- CA12 (carbonic anhydrase 12)
- RBM15B (RNA binding motif protein 15B)
- TPD52L2 (TPD52 like 2)
- CDK2 (cyclin dependent kinase 2)
- DSG2 (desmoglein 2)
- ANXA9 (annexin A9)
- KNOP1 (lysine rich nucleolar protein 1)
- CDS1 (CDP-diacylglycerol synthase 1)
- ICA1 (islet cell autoantigen 1)
- CRYBB1 (crystallin beta B1)
- KANSL1L (KAT8 regulatory NSL complex subunit 1 like)
- DNAJC9 (DnaJ heat shock protein family (Hsp40) member C9)
- GNA15 (G protein subunit alpha 15)
- ATRN (attractin)
- PLEKHM1 (pleckstrin homology and RUN domain containing M1)
- RAB27A (RAB27A, member RAS oncogene family)
- ACSL3 (acyl-CoA synthetase long chain family member 3)
- DPY19L2P2 (DPY19L2 pseudogene 2)
- CPSF7 (cleavage and polyadenylation specific factor 7)
- VPS51 (VPS51 subunit of GARP complex)
- CREBL2 (cAMP responsive element binding protein like 2)
- BZW1 (basic leucine zipper and W2 domains 1)
- CNOT4 (CCR4-NOT transcription complex subunit 4)
- LAGE3 (L antigen family member 3)
- EED (embryonic ectoderm development)
- EAF2 (ELL associated factor 2)
- TGFBR2 (transforming growth factor beta receptor 2)
- GUCY1A2 (guanylate cyclase 1 soluble subunit alpha 2)
- CDS2 (CDP-diacylglycerol synthase 2)
- DBT (dihydrolipoamide branched chain transacylase E2)
- CD320 (CD320 molecule)
- ARL1 (ARF like GTPase 1)
- HFE (homeostatic iron regulator)
- SRC (SRC proto-oncogene, non-receptor tyrosine kinase)
- RAI14 (retinoic acid induced 14)
- CPNE1 (copine 1)
- C1QL1 (complement C1q like 1)
- CLNS1A (chloride nucleotide-sensitive channel 1A)
- ASS1 (argininosuccinate synthase 1)
- CACYBP (calcyclin binding protein)
- FETUB (fetuin B)
- PLPP1 (phospholipid phosphatase 1)
- AGGF1 (angiogenic factor with G-patch and FHA domains 1)
- FOLH1 (folate hydrolase 1)
- C19orf53 (chromosome 19 open reading frame 53)
- TARBP1 (tRNA guanosine 2 -O-methyltransferase TARBP1)
- ARHGAP28 (Rho GTPase activating protein 28)
- C1QBP (complement C1q binding protein)
- ATG4B (autophagy related 4B cysteine peptidase)
- PIK3R3 (phosphoinositide-3-kinase regulatory subunit 3)
- CASP3 (caspase 3)
- GNB5 (G protein subunit beta 5)
- DOK4 (docking protein 4)
- NAXD (NAD(P)HX dehydratase)
- ADCY9 (adenylate cyclase 9)
- RFX5 (regulatory factor X5)
- ABCD1 (ATP binding cassette subfamily D member 1)
- CHRDL1 (chordin like 1)
- AMZ2 (archaelysin family metallopeptidase 2)
- CLTA (clathrin light chain A)
- KIFBP (kinesin family binding protein)
- ETS2 (ETS proto-oncogene 2, transcription factor)
- UBE3B (ubiquitin protein ligase E3B)
- EPS8L2 (EPS8 signaling adaptor L2)
- AMPD3 (adenosine monophosphate deaminase 3)
- EFCAB14 (EF-hand calcium binding domain 14)
- SNCA (synuclein alpha)
- ERN2 (endoplasmic reticulum to nucleus signaling 2)

Gene set: CPC014 VCAP 24H-BRD-U33728988-10.0
